CPC006 A549 6H-BRD-K66792149-11.1
Homo sapiens, Enrichr library LINCS L1000 Chem Pert

Set type: genes differentially expressed after treatment with a drug or compound
Resource: https://clue.io/

Up-regulated or higher (68):
CMPK1 ASMTL CEP76 UBE2C CASP1 MVB12B SOX11 ASB4 FAM234B CDC42EP1 ERLIN1 CDH3 HSD17B11 CREB3L1 AFF1 NOS3 ZXDB HSPG2 JPT2 HEBP1 ADARB1 NFKBIB CCL25 CHMP3 CAPG
CABP5 JMJD6 TBC1D1 ARHGAP33 NPC1 ADH5 CDHR1 ATP2B1 ANP32A SLC27A3 PLXND1 DTNA HLTF GRID2 ARHGAP35 C5 MNAT1 COL8A2 MAIP1 EN1 APOE CPNE3 DDIT4 ZWINT SNCA
HEMK1 UBQLN2 CACNB1 PTK2B ENDOU DYNC2LI1 ADCY2 LSM14A ANKRD26 PRCP AP2S1 APEH HLF IGFBP1 ASRGL1 AMDHD2 CCHCR1 TRIM13

Down-regulated or lower (32):
- ACOT7 (acyl-CoA thioesterase 7)
- ACSF2 (acyl-CoA synthetase family member 2)
- ADAM20 (ADAM metallopeptidase domain 20)
- AJAP1 (adherens junctions associated protein 1)
- ALDH9A1 (aldehyde dehydrogenase 9 family member A1)
- ALDOA (aldolase, fructose-bisphosphate A)
- ANKRD36BP2 (ankyrin repeat domain 36B pseudogene 2)
- ASAH1 (N-acylsphingosine amidohydrolase 1)
- ATF7IP (activating transcription factor 7 interacting protein)
- ATP5MJ (ATP synthase membrane subunit j)
- BAD (BCL2 associated agonist of cell death)
- BMAL1 (basic helix-loop-helix ARNT like 1)
- CALCRL (calcitonin receptor like receptor)
- CDKL3 (cyclin dependent kinase like 3)
- CENPC (centromere protein C)
- CLEC1B (C-type lectin domain family 1 member B)
- CLPP (caseinolytic mitochondrial matrix peptidase proteolytic subunit)
- CLPX (caseinolytic mitochondrial matrix peptidase chaperone subunit X)
- DDX18 (DEAD-box helicase 18)
- EML3 (EMAP like 3)
- GRN (granulin precursor)
- GTF2E2 (general transcription factor IIE subunit 2)
- HFE (homeostatic iron regulator)
- NR2E3 (nuclear receptor subfamily 2 group E member 3)
- NTRK2 (neurotrophic receptor tyrosine kinase 2)
- OXCT1 (3-oxoacid CoA-transferase 1)
- PTPRF (protein tyrosine phosphatase receptor type F)
- PVALB (parvalbumin)
- PVR (PVR cell adhesion molecule)
- RAB31 (RAB31, member RAS oncogene family)
- RPA3 (replication protein A3)
- TBC1D31 (TBC1 domain family member 31)
